Set: LJP006 BT20 3H-WYE-125132-10
Species: Homo sapiens
Database: Enrichr library LINCS L1000 Chem Pert
Set type: genes differentially expressed after treatment with a drug or compound
Resource: https://clue.io/

Up-regulated or higher (16):
- CBLB (Cbl proto-oncogene B)
- CCNG2 (cyclin G2)
- CDKN1B (cyclin dependent kinase inhibitor 1B)
- GDF15 (growth differentiation factor 15)
- GSTM3 (glutathione S-transferase mu 3)
- HOMER2 (homer scaffold protein 2)
- IGFBP5 (insulin like growth factor binding protein 5)
- IL6ST (interleukin 6 cytokine family signal transducer)
- KDM5A (lysine demethylase 5A)
- KLHL24 (kelch like family member 24)
- PDCD4 (programmed cell death 4)
- PLIN2 (perilipin 2)
- RUBCNL (rubicon like autophagy enhancer)
- SAT1 (spermidine/spermine N1-acetyltransferase 1)
- STC2 (stanniocalcin 2)
- TF (transferrin)

Down-regulated or lower (21):
IGLV2-23, AQP3, IGHD, FAM30A, MALL, IGKV1-5, KRT17, KRT15, CSTA, PODXL, LY6E, SLC52A2, SRGN, IGLV3-19, CLIC5, FKBP11, CDC25A, PECAM1, PMP22, IGHM, LTF
